BRD-K04853698_-666_H1299_6.0_h_10.0_um
Homo sapiens, Harmonizome dataset LINCS L1000 CMAP Signatures of Differentially Expressed Genes for Small Molecules

Set type: small molecule perturbation
Association: gene-small molecule associations by differential expression of gene following small molecule perturbation
Measurement: gene expression by L1000 assay

Increased expression (100):
- ZNF91 (zinc finger protein 91)
- HLA-DPA1 (major histocompatibility complex, class II, DP alpha 1)
- EDNRB (endothelin receptor type B)
- A2M (alpha-2-macroglobulin)
- CADM1 (cell adhesion molecule 1)
- POU4F1 (POU class 4 homeobox 1)
- PON3 (paraoxonase 3)
- F2RL1 (F2R like trypsin receptor 1)
- IGFBP7 (insulin like growth factor binding protein 7)
- CLCA1 (chloride channel accessory 1)
- FRY (FRY microtubule binding protein)
- EGR1 (early growth response 1)
- RGS16 (regulator of G protein signaling 16)
- NEB (nebulin)
- ARID5B (AT-rich interaction domain 5B)
- NCAPD2 (non-SMC condensin I complex subunit D2)
- SERPINB2 (serpin family B member 2)
- CCNL1 (cyclin L1)
- PLA2G2A (phospholipase A2 group IIA)
- GADD45B (growth arrest and DNA damage inducible beta)
- JAG1 (jagged canonical Notch ligand 1)
- CD44 (CD44 molecule (IN blood group))
- PPP1R15A (protein phosphatase 1 regulatory subunit 15A)
- ZFP36L2 (ZFP36 like 2 zinc finger CCCH-type)
- ZNF331 (zinc finger protein 331)
- NR4A3 (nuclear receptor subfamily 4 group A member 3)
- LMO3 (LIM domain only 3)
- ZFP36 (ZFP36 zinc finger CCCH-type)
- FAIM (Fas apoptotic inhibitory molecule)
- MXRA5 (matrix remodeling associated 5)
- TPD52 (tumor protein D52)
- HLA-DQA1 (major histocompatibility complex, class II, DQ alpha 1)
- SNX7 (sorting nexin 7)
- ATF3 (activating transcription factor 3)
- SPARCL1 (SPARC like 1)
- SCD5 (stearoyl-CoA desaturase 5)
- ADM (adrenomedullin)
- DEFA5 (defensin alpha 5)
- ST6GALNAC5 (ST6 N-acetylgalactosaminide alpha-2,6-sialyltransferase 5)
- TRIM36 (tripartite motif containing 36)
- SAT1 (spermidine/spermine N1-acetyltransferase 1)
- SOD2 (superoxide dismutase 2)
- TFAP2A (transcription factor AP-2 alpha)
- RGS2 (regulator of G protein signaling 2)
- IFRD1 (interferon related developmental regulator 1)
- PLA2G7 (phospholipase A2 group VII)
- POLD4 (DNA polymerase delta 4, accessory subunit)
- ZHX2 (zinc fingers and homeoboxes 2)
- ISG20 (interferon stimulated exonuclease gene 20)
- CXCL9 (C-X-C motif chemokine ligand 9)
- IER3 (immediate early response 3)
- SPON1 (spondin 1)
- EZR (ezrin)
- RGCC (regulator of cell cycle)
- NR4A2 (nuclear receptor subfamily 4 group A member 2)
- IGFBP5 (insulin like growth factor binding protein 5)
- COL15A1 (collagen type XV alpha 1 chain)
- TCF7L2 (transcription factor 7 like 2)
- COL4A5 (collagen type IV alpha 5 chain)
- CPE (carboxypeptidase E)
- FGFR2 (fibroblast growth factor receptor 2)
- ADAMDEC1 (ADAM like decysin 1)
- SPRY1 (sprouty RTK signaling antagonist 1)
- EFNA1 (ephrin A1)
- CALML4 (calmodulin like 4)
- SFRP1 (secreted frizzled related protein 1)
- PTGDS (prostaglandin D2 synthase)
- CDHR5 (cadherin related family member 5)
- GEM (GTP binding protein overexpressed in skeletal muscle)
- NACA (nascent polypeptide associated complex subunit alpha)
- RNF128 (ring finger protein 128)
- PEG10 (paternally expressed 10)
- IGF2BP3 (insulin like growth factor 2 mRNA binding protein 3)
- VEGFA (vascular endothelial growth factor A)
- TSPAN7 (tetraspanin 7)
- JUN (Jun proto-oncogene, AP-1 transcription factor subunit)
- MT1E (metallothionein 1E)
- 1060P11.3
- TMEM176B (transmembrane protein 176B)
- SNAI2 (snail family transcriptional repressor 2)
- MUC2 (mucin 2, oligomeric mucus/gel-forming)
- SEC62 (SEC62 preprotein translocation factor)
- KTN1 (kinectin 1)
- PTPRO (protein tyrosine phosphatase receptor type O)
- ALDOB (aldolase, fructose-bisphosphate B)
- ARHGDIB (Rho GDP dissociation inhibitor beta)
- SHC1 (SHC adaptor protein 1)
- PCK1 (phosphoenolpyruvate carboxykinase 1)
- BTG1 (BTG anti-proliferation factor 1)
- GADD45A (growth arrest and DNA damage inducible alpha)
- CD55 (CD55 molecule (Cromer blood group))
- CD74 (CD74 molecule)
- XIST (X inactive specific transcript)
- JUNB (JunB proto-oncogene, AP-1 transcription factor subunit)
- TRIM2 (tripartite motif containing 2)
- MYC (MYC proto-oncogene, bHLH transcription factor)
- CXCL8 (C-X-C motif chemokine ligand 8)
- EIF1 (eukaryotic translation initiation factor 1)
- NCAM1 (neural cell adhesion molecule 1)
- HES1 (hes family bHLH transcription factor 1)

Decreased expression (88):
- ABHD2 (abhydrolase domain containing 2, acylglycerol lipase)
- ACTR2 (actin related protein 2)
- ADGRG6 (adhesion G protein-coupled receptor G6)
- ADIRF (adipogenesis regulatory factor)
- AK1 (adenylate kinase 1)
- ALCAM (activated leukocyte cell adhesion molecule)
- ANPEP (alanyl aminopeptidase, membrane)
- ANXA6 (annexin A6)
- ARL6IP5 (ARF like GTPase 6 interacting protein 5)
- ASCC3 (activating signal cointegrator 1 complex subunit 3)
- B3GNT1
- BASP1 (brain abundant membrane attached signal protein 1)
- BIN1 (bridging integrator 1)
- BPGM (bisphosphoglycerate mutase)
- BRCA1 (BRCA1 DNA repair associated)
- BST2 (bone marrow stromal cell antigen 2)
- C2CD2 (C2 calcium dependent domain containing 2)
- CBR3 (carbonyl reductase 3)
- CBX6 (chromobox 6)
- CCDC92 (coiled-coil domain containing 92)
- CCNA2 (cyclin A2)
- CD59 (CD59 molecule (CD59 blood group))
- CDH2 (cadherin 2)
- CEACAM5 (CEA cell adhesion molecule 5)
- COTL1 (coactosin like F-actin binding protein 1)
- DDX3Y (DEAD-box helicase 3 Y-linked)
- DKK1 (dickkopf Wnt signaling pathway inhibitor 1)
- DPYSL2 (dihydropyrimidinase like 2)
- EIF1AY (eukaryotic translation initiation factor 1A Y-linked)
- FLNA (filamin A)
- FSTL1 (follistatin like 1)
- GPI (glucose-6-phosphate isomerase)
- HBB (hemoglobin subunit beta)
- HSPA1A (heat shock protein family A (Hsp70) member 1A)
- HSPA8 (heat shock protein family A (Hsp70) member 8)
- IFITM2 (interferon induced transmembrane protein 2)
- IGFBP6 (insulin like growth factor binding protein 6)
- KDELR2 (KDEL endoplasmic reticulum protein retention receptor 2)
- KDM5D (lysine demethylase 5D)
- LANCL1 (LanC like glutathione S-transferase 1)
- LYPLA1 (lysophospholipase 1)
- MAGEA3 (MAGE family member A3)
- MAGEA6 (MAGE family member A6)
- MAP3K5 (mitogen-activated protein kinase kinase kinase 5)
- MRPS30 (mitochondrial ribosomal protein S30)
- NDRG2 (NDRG family member 2)
- NIPSNAP1 (nipsnap homolog 1)
- OXTR (oxytocin receptor)
- PARP2 (poly(ADP-ribose) polymerase 2)
- PCYOX1L (prenylcysteine oxidase 1 like)
- PENK (proenkephalin)
- PLAAT3 (phospholipase A and acyltransferase 3)
- PLK1 (polo like kinase 1)
- PPA1 (inorganic pyrophosphatase 1)
- PPM1H (protein phosphatase, Mg2+/Mn2+ dependent 1H)
- PRKCZ (protein kinase C zeta)
- PSCA (prostate stem cell antigen)
- PWP1 (PWP1 homolog, endonuclein)
- QARS
- QPRT (quinolinate phosphoribosyltransferase)
- RHOBTB3 (Rho related BTB domain containing 3)
- RPIA (ribose 5-phosphate isomerase A)
- RPS4Y1 (ribosomal protein S4 Y-linked 1)
- RPS6KA1 (ribosomal protein S6 kinase A1)
- RWDD2B (RWD domain containing 2B)
- SCD (stearoyl-CoA desaturase)
- SERPINE2 (serpin family E member 2)
- SKAP2 (src kinase associated phosphoprotein 2)
- SLC16A3 (solute carrier family 16 member 3)
- SLC1A5 (solute carrier family 1 member 5)
- SORD (sorbitol dehydrogenase)
- SPR (sepiapterin reductase)
- STEAP3 (STEAP3 metalloreductase)
- STOM (stomatin)
- SUCLG2 (succinate-CoA ligase GDP-forming subunit beta)
- TCN1 (transcobalamin 1)
- TDP1 (tyrosyl-DNA phosphodiesterase 1)
- TFPI (tissue factor pathway inhibitor)
- TM9SF2 (transmembrane 9 superfamily member 2)
- TNFRSF10B (TNF receptor superfamily member 10b)
- TOMM70 (translocase of outer mitochondrial membrane 70)
- TPM1 (tropomyosin 1)
- TSPO (translocator protein)
- UCHL1 (ubiquitin C-terminal hydrolase L1)
- UROS (uroporphyrinogen III synthase)
- VOPP1 (VOPP1 WW domain binding protein)
- WDTC1 (WD and tetratricopeptide repeats 1)
- ZCCHC24 (zinc finger CCHC-type containing 24)
